Organism: Homo sapiens
Source: Enrichr library LINCS L1000 Chem Pert
Set type: genes differentially expressed after treatment with a drug or compound
Resource: https://clue.io/

Up-regulated or higher (42):
DENND5A SERPINE2 RPS4Y1 FYB1 NDN ITM2A SLC1A1 SLC27A2 ALDH5A1 TNFRSF11B BASP1 GREM1 PAWR YWHAE TFEC SPOCK1 CDH1 CLU RGS5 SERPINA1 FXYD3 DDX3Y EIF1AY ARL6IP5 ZNF91
GALC PICALM S100A9 MAGEA3 PPDPF SPINK2 PEG3 SH3BGRL S100A12 TPD52L1 LGALS2 KDM5D PROM1 KRT8 SELL C1orf54 SLC2A3

Down-regulated or lower (34):
- ADH1B (alcohol dehydrogenase 1B (class I), beta polypeptide)
- ADRB2 (adrenoceptor beta 2)
- ASCL1 (achaete-scute family bHLH transcription factor 1)
- AURKB (aurora kinase B)
- C1R (complement C1r)
- CCNF (cyclin F)
- CD24 (CD24 molecule)
- CDC25B (cell division cycle 25B)
- CENPE (centromere protein E)
- DDIT4 (DNA damage inducible transcript 4)
- DEPP1 (DEPP autophagy regulator 1)
- EFEMP1 (EGF-like fibulin extracellular matrix protein 1)
- EGFR (epidermal growth factor receptor)
- EIF5 (eukaryotic translation initiation factor 5)
- IGFBP6 (insulin like growth factor binding protein 6)
- IGHM (immunoglobulin heavy constant mu)
- IGKC (immunoglobulin kappa constant)
- IGLV2-23 (immunoglobulin lambda variable 2-23)
- KLK10 (kallikrein related peptidase 10)
- MYC (MYC proto-oncogene, bHLH transcription factor)
- NEB (nebulin)
- NR2F1 (nuclear receptor subfamily 2 group F member 1)
- OGT (O-linked N-acetylglucosamine (GlcNAc) transferase)
- PDCD4 (programmed cell death 4)
- PLAU (plasminogen activator, urokinase)
- PTGDS (prostaglandin D2 synthase)
- RGS2 (regulator of G protein signaling 2)
- RTN2 (reticulon 2)
- SFRP4 (secreted frizzled related protein 4)
- SMAD3 (SMAD family member 3)
- SPON2 (spondin 2)
- TARP (TCR gamma alternate reading frame protein)
- TNNT1 (troponin T1, slow skeletal type)
- XIST (X inactive specific transcript)

Gene set: LJP006 MCF10A 3H-PHA-793887-0.37
